Organism: Homo sapiens
Source: Enrichr library Drug Perturbations from GEO
Set type: genes differentially expressed after treatment with a drug or compound
Resource: http://www.ncbi.nlm.nih.gov/geo/

Up-regulated or higher (316):
TCEA1, USO1, PDZRN3, DNAJC1, EIF4EBP1, PPA1, SPOCK1, HLA-A, ATG101, RAB6C, SELENOK, NACA4P, EOLA2, CSNK2B, CCNB1IP1, SLC38A1, IFRD1, CCNH, TARS1, PDCD10, TRIM16, LONRF2, ATP6V1F, DDOST, CHCHD10,
OIP5-AS1, GHITM, SINHCAF, SNHG7, BOD1, SND1, TMEM214, HAX1, ZFAS1, TRIB3, SDCBP, CD55, GARS1, WARS1, PARP6, CMSS1, ARCN1, SHMT2, TRMT11, DCAF6, CLK3, MT-CO1, EIF3D, NOL7, SNHG17,
YARS1, MTHFD2, RBM18, SYVN1, EPB41L4A-AS1, SNHG8, NOP53, SSR2, YDJC, DCAF10, TIPARP, FICD, PDK4, RPL36A, ERP44, SEC23B, RABGGTB, CEBPB, SRP54, RYBP, NBPF20, RPF2, AIRIM, EIF2S2, CYSTM1,
MERTK, SNHG1, TCIM, MAGEF1, LONP1, LAMB1, SNHG15, CEBPG, SNHG32, SLC25A6, EIF3H, TVP23B, GOLGA5, SAT2, NBPF15, CHCHD3, H1-0, NARS1, DDR2, TAX1BP1, IMPA1, LMAN1, NBPF14, SNHG6, PSAP,
EIF1B, WHRN, SEC61G, KANSL2, ZNF432, CALR, MARS1, MYOT, LARP6, NFIL3, NR4A1, TRAM1, SRP72, GNL3, MYDGF, RSL24D1, DNAJB9, CHMP5, SDF2L1, PRRC1, GOLPH3L, ATP6V1E1, AHRR, CBX4, GOLT1B,
GFPT1, KIF3A, MANF, MRPS21, MCFD2, JTB, NANS, PTP4A1, RAB5A, RTRAF, FTH1, TNPO1, EOLA1, ALAS1, EIF1, RPL4, VDAC2, MAPK6, NACA, CALU, HIF1A, RPL36AL, NBPF11, GLRX, C1orf54,
ATF4, FTL, RALA, TPT1, PPP1R15A, CTNNAL1, UPP1, ENOPH1, BTG1, RPL22L1, TFRC, NBPF9, HOXB2, GAS5, TMEM47, PCK2, IRF2BP2, ZFAND2A, CCDC28A, LOC100510581, ABITRAM, VAMP7, PRKAG1, PGM3, SMAP1,
ZFAND1, NTMT1, COPZ1, EXOSC8, H3-3B, MT-ND4, ARFGAP3, ARF4, LYSMD3, GOT1, SLC38A2, TMEM258, NOAZFP, EIF5, SRXN1, DDIT3, GABARAPL1, CTNNA1, SCOC, C15orf61, SRPRA, PDIA4, RPS13, AARS1, KHDC4,
BET1, GRB14, SEC22B, MMADHC, BRD2, QPCT, TMED7, EEF1G, LTAP1, MT-CO2, SIAH2, SSR4, OSTC, CYP1A1, KARS1, SLC7A11, HSPA5, XBP1, HLA-C, EEF2, TIMM9, MAP2K1, SMN2, RPL12, ANKRA2,
GADD45A, TXNRD1, SBDS, SEC61A1, R3HDM2, FHL2, EMC2, PSAT1, ORC3, NADK2, TOMM20, ASNS, IRS2, HSP90B1, CRY1, GOLGA4, CANX, SEPHS2, ARRDC3, TATDN1, RAD23A, CPNE1, TIMP3, SLC3A2, SEC13,
SELENOS, VEGFA, ATG3, SEC31A, SARS1, PFDN2, COL15A1, GABARAPL3, COPS3, NBPF10, HYOU1, SNHG12, TBL2, SMIM14, SLC35B1, PJA2, SERINC1, YIF1A, SESN2, KRT10, ZNF275, SRP19, COPB1, RPL36, SRGAP2C,
UQCRC2, PIM1, PREB, DNAJA3, PHGDH, COX7A2L, C12orf57, CDC6, NCK2, HERC2P9, LOC100506844, PTPRO, HERPUD1, BEX2, CIAO2B, PABPC3, EIF3E, FKBP11, SPCS2P4, IARS1, KLHDC2, TMED2, SERP1, RPLP0P6, DNAJC3,
TSC22D3, MYL12A, CDK2AP2, PKD1P1, MRPL49, PPIB, DNAJB11, AUH, LOC100507636, HSPA13, SRP68, MED10, FTH1P5, XPOT, KLHDC8B, MT-ND2

Down-regulated or lower (284):
ATP5MC1, EPR1, CD59, UBE2S, HMGB3, FOXM1, LPCAT1, BUB1B, CDK1, CLIC1, ISM1, NXT2, H2BC21, PSME2, MAT2A, MIF, ACTB, SUMO2, ZWILCH, PRKAR2B, CIAO2A, LDHA, DHX15, ATP5MG, PTMA,
PAFAH1B3, VDAC3, MT1H, TRMT5, SEM1, CRYZ, ATP5MF, DYNLL1, SKP2, HNRNPH3, ABCD3, STMN1, ALDOA, EFNA4, PIMREG, NETO2, PTMAP5, SRSF2, RACGAP1, FGF13, UBE2C, MGST2, CLDN1, CDK2AP1, TYMS,
HNRNPA1L2, CALM3, CSRP2, H2BC12, KIF20A, INSIG1, VOPP1, UFD1, DEK, DHFR, ZNF618, MAGED1, CALM2, MELK, ATP5MC3, SNRPF, CD81, ZWINT, DDR1, PGAM1, DENND6A, DHCR24, ACTG1, HMGCS1, TMEM97,
H2AZ2, APOBEC3B, CD83, HNRNPA0, PRC1, ASB4, TUBA1B, RPS15, CFL1, DHX9, TMSB10, HSP90AA1, PSRC1, SOD1, DAG1, MIR9-2HG, SKA2, NDUFS5, CDCA3, TSPAN13, SNRPD3, TUBB3, RTL8C, GSTA1, UHRF1,
PEBP1, CDKN3, H1-2, H2AX, MARCKSL1, RPL7A, APCDD1, EFNA3, CTSA, PCNA, NEURL1B, LBR, RPL23A, TAFA4, FEN1, MSMO1, ORMDL2, ANP32A, ECHS1, UQCRQ, GLRX5, RMI1, TUBA1C, SNRNP25, H4C3,
GTF2IP1, MT1F, COXFA4, PPIF, PET100, TMSB4X, NPTN, HSD17B11, PKM, PARP1, HMGB1, DLGAP5, LRP11, MT2A, FSCN1, GSTO1, PRDX1, SPPL2A, PLIN3, PPP1CC, SFPQ, HMGN1, HSPB1, TUBA1A, VSNL1,
PGRMC1, RBMX, TUBB2A, DPP10-AS1, SACK1D, TUBB4B, RBBP7, SIGLEC11, UGCG, GSTT2, GNG11, TMEM14A, TSPAN7, DBI, CKS2, EXTL2, PTTG1, ARMH4, CCNB1, LGALS1, CDKN2C, MUCL1, CENPW, WASF3, ANLN,
CALM1, H2AC19, NPTX2, BLOC1S1, COX6B1, CBX6, OAZ1, PSMA4, FAM13B, NDUFC2, POTEKP, ARL6IP1, EID1, NMU, MEST, GNG10, NDUFA13, HMGN2, TUBB, GABBR2, B4GALT5, HSPE1, ECI2, MEIS2, TMSB15A,
GRAMD1B, NDUFS6, TOMM5, UBE2NL, RPS26, ANKFN1, SF3B4, LMNB1, TMEM14B, H3P6, MT1E, HNRNPA1, DDX39A, KIF11, TPI1, LOC100505584, SNRPD2, CCN3, HACD3, UBE2E3, ANP32E, PSMB3, TWSG1, POLR2L, PCLAF,
PEG3, ATP1B1, CD63, MGST3, SNRPG, PBK, NAA38, SMC4, HSPA2, LOC100505937, OAT, MT1X, AGTR1, IARS2, TXNIP, DDIT4L, HDAC1, TIMM8B, DEPDC1B, PLAGL1, PFN1, ID2, HSPA8, SRSF1, MRPS6,
NDUFB3, NREP, PXYLP1, RRM2, NUSAP1, GTF3C6, PFN2, SYTL2, GGH, PDE2A, KPNA2, YWHAQ, HMGN3, SRSF3, ZDHHC12, NDN, FAM171A1, MT1HL1, RAB11A, SNRPD1, MRPL51, TRMT10C, TRA2B, ODC1, H2AZ1,
UBE2N, MT3, SLC35F1, TM9SF2, CCNA2, MLLT11, DNAJA1, CHN1, NDUFV2

Set: PBDE 47 95170 human GSE8588 sample 3050
Study: GSE8588
